Organism: Homo sapiens
Source: Enrichr library Disease Perturbations from GEO
Set type: genes differentially expressed in disease samples or models against controls
Resource: http://www.ncbi.nlm.nih.gov/geo/

Up-regulated or higher (239):
NACA4P, ATP5F1E, HSP90AA1, BSG, TMA7, ZNF189, PKD1P1, PLAT, COBL, RPS3, HAUS2, GPM6B, ALMS1, DPYSL2, CTSB, CFHR1, POGK, DNAJA1, EMC2, RNASET2, ATP1B1, AP3S1, MKNK2, UQCRB, PRKACB,
TCF12, ZNF611, USP48, HSPA1B, RGS5, FKBP4, LIMCH1, IER3, STC1, ATP8A1, CLK4, ABCG2, HLA-DRB5, ATP8B1, HERC2P3, PTPRK, PCP4, PRKAR2A, ARHGAP29, H2AZ1, CD63, UBB, JAG1, CLDND1, SERPINH1,
TXNL1, CAPZA1, RPL24, HSD17B4, ZNF146, CIAO2B, KDM5D, NOTCH2NLA, METTL9, IFITM1, RGCC, ADM, RPS27L, SLC38A2, TMEM165, DTX4, FBXW12, ABCA8, DDIT4, ASPA, EIF3L, YWHAB, ENPP2, NPIPA1, CRIPTO3,
MATR3, SELENOW, RPS23, KCNJ2, IFNGR1, SERPINI1, FOLR1, MORF4L2, TSPAN13, PNRC2, TMBIM4, PECAM1, NCK2, BNIP3, PABPC3, FAU, PLA1A, PCK1, BCAS1, CD74, CD164, DYNLL1, SRGN, SMAD7, FTH1P5,
UBE2NL, GEM, MAFF, DEGS1, PLP1, TUBB2B, MSMO1, SIK1, RAPGEF5, RPL37A, JAM2, VAPA, SLCO4A1, RPL41, PDZD2, TUBA1A, ADAMTS1, HILPDA, COL16A1, SCG5, ZMPSTE24, HSPA1A, IGFBP3, APOC1, CDKN1B,
MBP, CLEC2B, FN1, NOP53, H3P6, EVI2A, PEG3, GOLGA8H, PGF, CA2, PPP1CC, MT3, MRTFB, LRRFIP1, SLC35E1, PTPRO, VWF, SST, HMGN3, PSMB6, KAT2B, YPEL5, KCTD12, PON2, ITM2A,
UBA3, INPP5F, ALPK1, KLHL2, ANXA3, TCEAL4, DUSP6, PTGES3, SRSF3, RPL5, PNRC1, WDR82, SERINC1, TPT1, PDE4C, PLCXD1, IL1R1, FKSG49, ELMO1, KTN1, TF, RNF138, WASF1, ETS2, CLK1,
CEBPD, USP32P2, RPL37, ZNF721, ACSL3, PFKFB3, SPG21, ZDHHC11, P4HA1, NEK7, RPS20, DNAJB1, SCHIP1, SPP1, RPS21, HSPB1, A2M, RGS2, TIMP1, SELENOP, RPS7, CDK2AP1, DIP2A, HNRNPA2B1, CD14,
APOLD1, DENND5A, SATB1, PCNP, ZIC1, ATP5PF, ARGLU1, HSPH1, HERC2P9, CMC2, NEMF, GNG11, BLOC1S5, SLC17A6, ZNF160, CHORDC1, DAPP1, RPL19, OLA1, UBL3, CNDP2, PPA1, RPL27, SCD5, DBT,
CCP110, MARCKSL1, ACSL5, RSRP1, SERINC5, OPHN1, OAZ1, MZT2B, PRNP, PHIP, HUWE1, PRR11, STMN4, WDR47

Down-regulated or lower (361):
AARS1, ACSBG1, ACTA2, ACTB, ACTG1, ADD3, AGT, AHCYL1, ALDH2, ALDOC, AMIGO2, AMZ2, ANK2, ANKRD36B, ANP32B, APEX1, APLNR, APLP1, APOD, AQP1, ARNT2, ATP1A2, ATP1B2, ATP5F1A, ATP5MC3,
ATP5MG, ATP6V1E1, ATP6V1G2, AUTS2, BAALC, BDH2, BEX1, BEX3, C14orf132, C3, C4A, CAMK2N1, CAMLG, CANX, CCDC92, CD81, CD9, CD99, CEBPB, CFL1, CHI3L1, CIRBP, CLIP3, CLNS1A, CLTA,
CLTC, CLU, COPG2IT1, COX4I1, COX6A1, COX6B1, CPE, CPEB1, CRH, CRTC3, CRYAB, CTNND2, CUTA, CYB5R3, CYP46A1, CYP4F3, DAAM1, DAAM2, DBI, DBNDD2, DCLK1, DDAH1, DDR1, DDX21, DDX42,
DENND2B, DPYSL3, DSTN, DUSP22, DYNC1H1, DYNC1I2, DYNC1LI2, EDN1, EEF1A1, EEF1G, EEF2, EFEMP1, EIF1, EIF3E, EIF4A2, EIF4H, ENO1, ENTREP1, ERBIN, F3, FADS1, FAM107A, FAM171A1, FAT1, FBXO7,
FGF1, FGFR3, FIS1, FNBP1, FOXO3, FSTL1, FTH1, FTL, FTO, FXYD1, GABARAP, GABARAPL2, GABBR1, GABRB1, GADD45A, GAPDH, GDF1, GJA1, GLUD1, GMFB, GMPR, GPM6A, GPRC5B, GPX3, GSTM2,
GSTM5, GSTO1, H3-3B, HADHB, HBA1, HBB, HIF1A, HIGD1A, HLA-C, HLA-E, HMBOX1, HMGB1, HNRNPA1P10, HSD17B12, HSPB8, HTRA1, ID4, IFI44L, IFI6, IFITM3, ISCU, ISG15, ITM2C, ITPKB, KIF1B,
LAP3, LAPTM4A, LDHB, LGALS1, LMO3, LRP10, LRP4, MACF1, MAGED1, MAL, MAOB, MAP1B, MAP4, MDH1, METRN, MIR1244-3, MLC1, MOBP, MORF4L1, MSN, MT1H, MT1HL1, MT1M, MT1X, MT2A,
MTCH1, MX1, MXRA7, MYLK, MYO18A, NACAD, NAE1, NARS1, NAV2, NBPF10, NBPF15, NDRG1, NDUFA1, NDUFA13, NDUFA3, NEFH, NEFL, NEFM, NFE2L1, NISCH, NKX2-2, NLRP1, NOMO2, NPC2, NPTN,
NTRK2, OAT, ODC1, OSBPL1A, PAAF1, PADI2, PAIP2B, PALM, PAMR1, PAQR6, PARK7, PBXIP1, PCDH17, PCDH9, PCDHGA9, PEA15, PEBP1, PFDN5, PFN2, PGAM1, PHB2, PINK1, PKM, PLAAT3, PLEKHB1,
PLPP3, PMP2, PMP22, PPIA, PRDX1, PRODH, PRPH, PSAP, PSMC1, PTGDS, PTPRF, PTPRZ1, PTTG1IP, PYGB, QARS, QDPR, RAB31, RAC1, RGL1, RHOA, RHOB, RNF103, ROGDI, RPL12, RPL13,
RPL13A, RPL13AP6, RPL15, RPL17, RPL21, RPL23A, RPL27A, RPL28, RPL3, RPL32, RPL34, RPL35, RPL36, RPL38, RPL4, RPL7A, RPL8, RPL9, RPS12, RPS14P3, RPS15, RPS24, RPS27, RPS27A, RPS29,
RPS3A, RPS4X, RPS6, RPSA, RTL8C, RTN3, RYR3, SALL2, SAP18, SASH1, SCRN1, SDC3, SDC4, SDHAP1, SEPTIN2, SEPTIN7, SEPTIN9, SERPINA3, SERPINE2, SETD3, SFN, SGK1, SIRT2, SLC14A1, SLC1A3,
SLC25A3, SLC25A5, SLC25A6, SLC38A1, SNHG32, SNRNP70, SOX9, SPARC, SPARCL1, SPCS1, SPOCK2, SPTAN1, SRSF5, ST3GAL5, STARD7, STMN2, SYBU, SYNM, TAC1, TAGLN, TERF2IP, TFRC, TJP2, TMBIM1, TMBIM6,
TMEM9B, TMSB10, TMSB4X, TP53BP2, TRAK2, TRIL, TSC22D1, TSPAN3, TTR, TTYH1, TUBA1B, TUBA1C, TUBB, TUBB3, TUBB4A, TUBB4B, TXNIP, U2AF1, UBA52, UBE2E1, UCHL1, UQCR10, USP11, USP47, VAT1,
VCAM1, VOPP1, VPS35, VPS52, WARS1, WDR37, WLS, XIST, YWHAH, ZBTB20, ZHX2

Gene list: Parkinson's disease DOID-14330 human GSE19587 sample 496
Study: GSE19587
